Organism: Homo sapiens
Source: CM4AI KOLF21J CRISPRi Gene Perturbation Atlas, Harmonizome

Up-regulated genes (232):
A3GALT2, ABCA8, ACP4, ACTA2, ADAM20, ADAMTS15, AIFM3, AKNAD1, ALDH16A1, ALDH8A1, ANAPC1, APOBEC3G, AQP1, ARMCX5-GPRASP2, ASIC3, ATP5F1C, ATP6V1E1, AWAT1, B3GNT8, BPIFA2, BRINP3, C10orf90, C1orf116, C20orf204, CABCOCO1,
CALHM2, CAPN9, CASP2, CCDC24, CCDC42, CD248, CD68, CD70, CEP112, CFAP141, CGB7, CHD5, CHRDL2, CHRM4, CLCNKA, CLDN2, CLEC9A, CNTNAP3, CORO6, CPB2, CXCR2, CXCR5, CYP2E1, CYP4A22, DHX8,
DLEC1, DLX4, DMRTC1B, DNAI7, DNASE2B, DRC12, DRC4, EPHA3, EPOP, ERFL, EXOC3L4, EXTL1, FAM153A, FAM178B, FAT2, FCAR, FMC1, FOXI2, FUBP3, GAB4, GAD2, GAPDHS, GARIN1A, GATA2, GBA3,
GJA5, GLIS1, GMNC, GNAT2, GOLGA6L4, GPAT2, GPCPD1, GPR22, GPR85, GRHL1, GRK7, GSTM2, GYPE, HBA2, HDAC4, HSD17B6, IGFL4, IL17REL, IMPG1, IMPG2, KCNJ4, KLHL25, LANCL3, LCN10, LILRB5,
LOC124903372, LPAR5, LPO, LRRC3C, LRRC55, LY96, MAGEB17, MAGED2, MAPK11, MEIG1, MEIS1, MIA, MIF4GD, MINDY4B, MISP, MRLN, MRPL53, MSLN, MTMR4, MYT1L, NAT16, NEUROD2, NHLH2, NOD2, NOTCH2NLB,
NPFF, NWD2, OGT, OPALIN, OR56B1, PAF1, PAGE4, PCDHGA2, PDE3B, PDHB, PFKFB1, PFN4, PHLDB1, PHLPP1, PIK3CB, PKM, PLCXD3, PLEKHF2, PLEKHG5, PLIN4, PMVK, PNLDC1, PNMA6F, PNRC2, PODNL1,
POU3F2, PPP1R12B, PRKAR2A, PROB1, PROM1, PROZ, PRSS3, PSD2, PTGDR, PTGER3, PTP4A1, PTPN22, RGPD3, RGPD4, RGS2, RHCE, RNF112, RNF39, RXRG, S100A14, SASH1, SERPINA10, SERPINB8, SFTA2, SHISA3,
SIGLEC15, SLC10A4, SLC15A5, SLC16A3, SLC1A6, SLC22A24, SLC23A2, SLC25A53, SLC46A2, SNCAIP, SOAT2, SP4, SPAM1, SPI1, ST18, STAB2, STAG1, STOML3, STYK1, SYNE3, TAPBPL, TATDN2, TENT5D, TEX36, TGFB2,
TLE7, TM4SF1, TMC8, TMEM132A, TMEM176A, TMEM185A, TMEM190, TMEM238L, TMEM275, TMEM52, TMIE, TMPRSS4, TNFRSF1B, TNFRSF6B, TOMM20L, TRIP4, TRPC5OS, TTLL13, TUBA3D, TXLNB, TYW1, UCP2, ULBP2, USP28, VN1R1,
VTI1B, WAS, WFIKKN2, ZAN, ZMYM5, ZNF598, ZSCAN20

Silenced gene: PTMA
